Organism: Homo sapiens
Source: Enrichr library LINCS L1000 Chem Pert
Set type: genes differentially expressed after treatment with a drug or compound
Resource: https://clue.io/

Up-regulated or higher (90):
NCR3, DNMT1, NRXN2, CEP164, HUNK, ITPR1, ALG6, IFT122, TAOK2, ATP2B1, JUN, HTR3A, DPT, ARMC6, ODR4, PPFIBP2, RASGRF1, NOP14-AS1, MAP2K2, IL16, PDE4DIP, DYRK2, ARIH1, IFT81, EI24,
KCNJ12, TM4SF1, IVD, HTR5A, TAPBPL, KRT38, LOC100508797, CYP51A1, PRNP, PPIA, OLFML2B, MEIS3P1, CEBPZ, TCP10L3, KCNMA1, ZNF329, QKI, CST6, IDH3B, KIAA0509, EHD2, NBR1, ACTB, SLC17A7, HUS1,
APOE, HNRNPA3, CYP2A7P1, LPAR2, NOX4, HSPA13, CD40, IGFBP1, FSTL3, MEAK7, COLQ, NT5C, RAB3GAP2, MTMR7, CYP2E1, MPP3, C6orf15, KCNK7, EPS15, XK, HEXB, BAIAP2, CNPPD1, ARHGEF3, P4HA2,
KCNK5, CCND2, BCL7C, EFCAB14, KIAA0513, PPP1R17, PPP6R1, MAGI1, ACAT2, MT1G, IDH1, LGI1, NFKBIB, PPP1CC, PRR14

Down-regulated or lower (72):
ABHD2, ADGRB3, ADRB2, AIMP2, AKT1, AMIGO2, AMMECR1, AMZ2, ARHGAP25, ARMH3, ARTN, ASCC3, ASS1, ATP6V1D, ATXN7L1, AURKA, B3GALT1, B4GALT3, BCLAF1, BEND5, BMP7, CACNA1I, CACNG4, CACNG5, CALM1,
CCL18, CCL5, CD3E, CD8B, CEP135, CHRNA4, CIB2, COL8A1, COPS8, CRB1, DHRS2, DIAPH2-AS1, DIDO1, EHMT1, EMX1, EPS8L2, ERG, FAM120A, FZD7, GATA3, GOLGB1, HDGFL3, HHEX, HNRNPH2, IKBKE,
LINC00574, MRPS2, MTCL1, NPC1, PIGB, PLA2G4A, POP4, PRKAR1B, PSMC6, RAB15, RAB21, RAB27A, SH3BP5, SLC25A16, SNCA, TCEA2, THAP11, XBP1, ZNF821, ZNF83, ZNF862, ZNF91

Set: CPC014 A549 24H-BRD-U29336476-10.0
